Gene list: GSE221386 2 V 0 ROMIDEPSIN HUMAN
Species: Homo sapiens
Database: Enrichr library RummaGEO DrugPerturbations 2025
Study: GSE221386
Set type: genes differentially expressed after treatment with a drug or compound
Resource: https://rummageo.com/

Up-regulated or higher (220):
ACADL, ADRB2, AHR, AKR1B10, ALCAM, APOA1, AREG, ARL14, ARRDC3, ASCL1, ATP10D, ATP2B1, BATF2, BCL3, BCL6, BET1, BHLHE22, BIRC3, BMP4, C8orf48, CACNA1G, CADM3, CARNS1, CASP4, CCDC110,
CD37, CDC37L1, CELF3, CFAP70, CFH, CFI, CGREF1, CHGB, CKB, CLDN1, COL14A1, COL5A1, CR1L, CRIM1, CT45A5, CXCL3, CXCL8, DCHS2, DDX60L, DHRS2, DNAAF3, DNAH7, DNAJC5, DNM3, DSE,
EFEMP1, EFHC2, EFNA3, EHD1, ELAVL3, ELAVL4, ELFN2, EPN3, ERRFI1, ESPN, ETFBKMT, F2RL1, FABP4, FAM3C, FBXL18, FCHO1, FCHSD1, FGD5, FGF9, FRAS1, GALNTL6, GAP43, GATA3, GBP5, GLB1L2,
GLIS3, GLRB, GNB2, GPRIN1, H2AC6, H3-5, H3C7, H4C15, HABP2, HELZ2, HERC5, HILPDA, HPCAL4, HS6ST3, HSPA5, ID2, IFI44, IFI44L, IFI6, IFIH1, IFIT1, IFIT2, IFIT3, IL11, INHBA,
IQUB, IRF1, IRF9, ISG15, ITGA2, IZUMO1, KCNK1, KCNN3, KLC1, KLF5, KLHL38, KRTAP5-7, LOXL2, LRRC49, LRRTM3, LYNX1, LZTS1, MACROD2, MAFA, MAP10, MC4R, METAP2, MLLT3, MMP1, MPP2,
MRC2, MT3, MX1, MX2, MYBPC2, MYH4, MYRIP, MYZAP, NACAD, NEBL, NEFM, NEGR1, NHLH1, NPS, NPTX2, NR2F1, NR4A1, NRP1, OASL, OR10H1, OR8H1, PADI2, PANX3, PARM1, PARP12,
PARP14, PCDH10, PDE4C, PEAR1, PLPPR1, PMP22, PNPLA2, PNPT1, PODXL, POLR2L, PROX1, QRFPR, RALGAPA2, RBM44, REC8, RGS16, RIGI, RNF212, RNF212B, RNF213, RORB, RSAD2, RSPO2, S100P, SCARA5,
SDK1, SEL1L2, SH3GL3, SLC16A3, SLC25A21, SLC25A37, SLC45A1, SLCO4C1, SPICE1, SRCIN1, SRRM3, SRXN1, SSBP2, STAT1, STC1, SYN1, SYNGR3, SYSRN, SYT5, TARM1, TBC1D8, TCEAL2, TECRL, TEK, THPO,
TMEM25, TMEM47, TRIM14, TRIM64B, TSC22D4, TSPAN2, TUBA4A, TUBB2B, TXNRD1, USP18, VAT1L, VAX1, VSIR, ZBBX, ZCCHC12, ZNF699, ZNF804A, ZNFX1, ZSCAN5B, ZSWIM6

Down-regulated or lower (210):
ATP5PB TRIM51 CENPQ FAM174B FBXO5 USP51 LPXN TIMELESS MED30 RBBP4 IFT81 SEPHS1 RASSF3 FDFT1 CDC25A TIMCC PALB2 PEBP1 TARBP2 ALYREF NCK2 GNG10 PIMREG COMT IFNGR2
ARPP19 VBP1 TAX1BP3 ATP5MF NIPSNAP2 RANBP1 TDRD3 ERAL1 ARPC1B TROAP UBE2M XRCC6 MISO1 CIAO2A GSTM4 UGT2B7 DENND1B NME4 RPL15 CDT1 SLC45A2 AKAP12 CHURC1-FNTB DYNLL1 GRAMD4
MZT2B CHCHD3 EEA1 GTF3C6 PSMB4 FARP2 MORC1 COX6B1 MRPL35 MRPL19 STMN1 MITF MCM6 EPPIN ATXN10 SMARCC1 DHFR ENTHD1 RACGAP1 ADGRG1 TRIP13 GINS2 FOXP3 RNF144A ATAD5
CENPM BDH1 NDUFB10 GLO1 RRM1 ELMOD3 HMGB1 KPNB1 CNRIP1 CRTAP NUDT8 RAB27A SYDE1 CD99 EIF4A1 WDFY1 NSMAF GALNT3 ZNF689 ZBED3 STK32A DLG5 INPP4B SNX10 TOMM6
CSE1L GYPC LINGO1 ULK3 AHCY PRIM1 IPO5 FDX2 LMBR1 H4C15 RPS10 MSANTD3 XRCC5 OSBPL1A CDC16 CENPL GREB1 EIF5AL1 SLC25A5 DTD1 CAPN3 RASGRF1 ENOSF1 NDUFB2 TPST1
TPX2 WSB2 LDHB IQGAP1 CDK2 CHPT1 CYFIP1 SASH1 TM7SF3 SLC35B4 CDCA5 ATAT1 HSPE1 FKBP4 TNFRSF14 ASPNAT MDM2 LHFPL3 GTSE1 SAMM50 UTP20 PRMT2 RPL19 CRYL1 RNF135
ATP5MC2 VMA22 ASB9 USP13 PARVB WBP11 MRPS35 EEF1A1 RBM3 PCBD1 GAS7 TACR1 FANCI EMP3 APOBEC3C REV3L GXYLT1 TICRR RPS7 SCD HSPD1 DIP2B MYBL2 ROPN1 RHBDD3
DUT TRIM2 ZNF704 GART TMEM33 PCDHA5 IL16 PCBP1 NHSL1 ANKRD28 ITPRIPL2 AURKB PGM1 RHOQ SLC24A1 HINT1 SHROOM2 MAGEA6 TOP2B TEDC2 UROD MCM4 MYO5A GEMIN4 E2F1
CCT7 DERA LPGAT1 GYG2 HNRNPA1 MCM5 TIMM50 CSTB HACL2 MRAS
